Organism: Homo sapiens
Source: Enrichr library LINCS L1000 Chem Pert
Set type: genes differentially expressed after treatment with a drug or compound
Resource: https://clue.io/

Up-regulated or higher (89):
SPICE1 PTMA KLHL27 LRTM1 MAP4K5 BRCA2 KIF18B GTF2E2 HEBP1 DPP4 CDC14A SIGLEC8 TP53AIP1 ASH1L PTPRF CACNG5 KIF22 ITCH CCDC59 MDN1 PODNL1 CDC40 ZWILCH SHTN1 ITGA4
B9D2 IER3IP1 PLXNB2 ID4 OAZ2 PRR16 UBQLN2 PRCP PNOC LAMB4 KCNA3 ITM2B C11orf71 NTRK2 ZSCAN18 ITGB3 PLEKHH3 BCL6 TMEM161A DPF2 CYP1A2 APOC4 CYBB NR4A2 HSPA13
RENBP PPIA EDNRB PRDM4 HMBS HAB1 TNPO2 CAD RREB1 APMAP L1CAM SLC26A1 NQO2 SEC63 BAHCC1 PIK3R3 IDH3G KIF2A RBM42 ITIH4 LOC100507009 HUS1 ASGR2 CACNG4 LINC01587
APOD CEP76 PPFIBP2 ADCK2 TMT1A PITPNM1 ZSCAN2 OPRM1 LIMCH1 KHSRP EIF3G NR3C1 CPNE6 KDM4A

Down-regulated or lower (124):
- ABLIM1 (actin binding LIM protein 1)
- ACO1 (aconitase 1)
- ACO2 (aconitase 2)
- ADAR (adenosine deaminase RNA specific)
- ADCY2 (adenylate cyclase 2)
- ADD3 (adducin 3)
- AKAP13 (A-kinase anchoring protein 13)
- ALDH18A1 (aldehyde dehydrogenase 18 family member A1)
- ALDOC (aldolase, fructose-bisphosphate C)
- ANKRD10 (ankyrin repeat domain 10)
- ANKRD12 (ankyrin repeat domain 12)
- AP3S2 (adaptor related protein complex 3 subunit sigma 2)
- AQP1 (aquaporin 1 (Colton blood group))
- ARAP2 (ArfGAP with RhoGAP domain, ankyrin repeat and PH domain 2)
- ARHGAP25 (Rho GTPase activating protein 25)
- ARHGAP32 (Rho GTPase activating protein 32)
- ARRB2 (arrestin beta 2)
- ASB1 (ankyrin repeat and SOCS box containing 1)
- ASMT (acetylserotonin O-methyltransferase)
- ATP2A3 (ATPase sarcoplasmic/endoplasmic reticulum Ca2+ transporting 3)
- ATP2C1 (ATPase secretory pathway Ca2+ transporting 1)
- ATP6V1D (ATPase H+ transporting V1 subunit D)
- ATP9A (ATPase phospholipid transporting 9A)
- AURKAIP1 (aurora kinase A interacting protein 1)
- AURKB (aurora kinase B)
- BABAM2 (BRISC and BRCA1 A complex member 2)
- BAD (BCL2 associated agonist of cell death)
- BMAL1 (basic helix-loop-helix ARNT like 1)
- BMP7 (bone morphogenetic protein 7)
- BNC2 (basonuclin zinc finger protein 2)
- BTN3A1 (butyrophilin subfamily 3 member A1)
- C2 (complement C2)
- C2CD2 (C2 calcium dependent domain containing 2)
- CALCRL (calcitonin receptor like receptor)
- CALM1 (calmodulin 1)
- CAMKK2 (calcium/calmodulin dependent protein kinase kinase 2)
- CASKIN2 (CASK interacting protein 2)
- CASP10 (caspase 10)
- CASP3 (caspase 3)
- CCHCR1 (coiled-coil alpha-helical rod protein 1)
- CCNT2 (cyclin T2)
- CD3G (CD3 gamma subunit of T-cell receptor complex)
- CD4 (CD4 molecule)
- CD47 (CD47 molecule)
- CD6 (CD6 molecule)
- CD7 (CD7 molecule)
- CD81 (CD81 molecule)
- CD84 (CD84 molecule)
- CD86 (CD86 molecule)
- CDC25B (cell division cycle 25B)
- CDV3 (CDV3 homolog)
- CGGBP1 (CGG triplet repeat binding protein 1)
- CHD3 (chromodomain helicase DNA binding protein 3)
- CHI3L1 (chitinase 3 like 1)
- CLCC1 (chloride channel CLIC like 1)
- CLN3 (CLN3 lysosomal/endosomal transmembrane protein, battenin)
- COG7 (component of oligomeric golgi complex 7)
- COPS8 (COP9 signalosome subunit 8)
- CSGALNACT2 (chondroitin sulfate N-acetylgalactosaminyltransferase 2)
- CSNK2A1 (casein kinase 2 alpha 1)
- CTNNA1 (catenin alpha 1)
- CYLD (CYLD lysine 63 deubiquitinase)
- CYP3A43 (cytochrome P450 family 3 subfamily A member 43)
- DAXX (death domain associated protein)
- DCUN1D4 (defective in cullin neddylation 1 domain containing 4)
- DDX19A (DEAD-box helicase 19A)
- DENR (density regulated re-initiation and release factor)
- DNAJA3 (DnaJ heat shock protein family (Hsp40) member A3)
- DSP (desmoplakin)
- EED (embryonic ectoderm development)
- ELK4 (ETS transcription factor ELK4)
- EML3 (EMAP like 3)
- EP300 (EP300 lysine acetyltransferase)
- ERAP1 (endoplasmic reticulum aminopeptidase 1)
- EYA2 (EYA transcriptional coactivator and phosphatase 2)
- FBRS (fibrosin)
- FBXO9 (F-box protein 9)
- FCER2 (Fc epsilon receptor II)
- FFAR3 (free fatty acid receptor 3)
- FGFR2 (fibroblast growth factor receptor 2)
- FKBP4 (FKBP prolyl isomerase 4)
- GALNT1 (polypeptide N-acetylgalactosaminyltransferase 1)
- GFPT1 (glutamine--fructose-6-phosphate transaminase 1)
- GPX7 (glutathione peroxidase 7)
- GRM2 (glutamate metabotropic receptor 2)
- HADHB (hydroxyacyl-CoA dehydrogenase trifunctional multienzyme complex subunit beta)
- HCG4 (HLA complex group 4)
- HGFAC (HGF activator)
- HROB (homologous recombination factor with OB-fold)
- HTATSF1 (HIV-1 Tat specific factor 1)
- IFNA2 (interferon alpha 2)
- IGFBP1 (insulin like growth factor binding protein 1)
- IGHM (immunoglobulin heavy constant mu)
- INPP1 (inositol polyphosphate-1-phosphatase)
- IPO13 (importin 13)
- IQGAP1 (IQ motif containing GTPase activating protein 1)
- ITGA2B (integrin subunit alpha 2b)
- JADE2 (jade family PHD finger 2)
- KAT6A (lysine acetyltransferase 6A)
- KLF9 (KLF transcription factor 9)
- KLHL21 (kelch like family member 21)
- METRN (meteorin, glial cell differentiation regulator)
- MNAT1 (MNAT1 component of CDK activating kinase)
- MTCL1 (microtubule crosslinking factor 1)
- NUSAP1 (nucleolar and spindle associated protein 1)
- PCM1 (pericentriolar material 1)
- PHGDH (phosphoglycerate dehydrogenase)
- PIN1 (peptidylprolyl cis/trans isomerase, NIMA-interacting 1)
- PRAF2 (PRA1 domain family member 2)
- RAC2 (Rac family small GTPase 2)
- RAI14 (retinoic acid induced 14)
- RALA (RAS like proto-oncogene A)
- RETREG2 (reticulophagy regulator family member 2)
- RHOV (ras homolog family member V)
- RXYLT1 (ribitol xylosyltransferase 1)
- SGCB (sarcoglycan beta)
- SKIC2 (SKI2 subunit of superkiller complex)
- SLC25A14 (solute carrier family 25 member 14)
- STAT5B (signal transducer and activator of transcription 5B)
- TMCO1 (transmembrane and coiled-coil domains 1)
- USP14 (ubiquitin specific peptidase 14)
- WASHC3 (WASH complex subunit 3)
- XK (X-linked Kx blood group antigen, Kell and VPS13A binding protein)
- ZNF586 (zinc finger protein 586)

Gene set: CPD001 MCF7 6H-camptothecine (s,+)-10.0
